Organism: Homo sapiens
Source: Enrichr library LINCS L1000 CRISPR KO Consensus Sigs
Set type: genes differentially expressed after knockdown, knockout, mutation or overexpression of the named gene
Resource: https://maayanlab.cloud/sigcom-lincs/#/Download

Up-regulated or higher (247):
ABCD3, ABHD3, ACKR3, ACSL4, ADAM9, ADGRF5, ADIRF, ADM, AGRN, AHR, ALB, ALG5, ALOX5, AMOTL2, ANGPTL2, ANPEP, ANXA1, ANXA4, AOC1, ARG1, ARHGAP29, ARNT2, ASS1, ATAD2, ATF3,
ATP5PF, ATP6V0B, ATP6V1A, AZGP1, BCAR3, BEX1, BID, BIRC3, BLNK, BRD4, BRINP1, C4BPB, CA2, CAMK2N1, CAPZA2, CASP10, CAV1, CAV2, CCL20, CCNC, CCNE2, CCNG2, CD40, CD55, CDH16,
CDKN1A, CES2, CHIC2, CHMP5, CHST2, CITED2, CLC, CLEC2B, CLEC3B, CLIC2, CNIH4, COX7B, CPE, CRYBG1, CSF2RB, CSTA, CTBS, CTNND1, CTSC, CTSD, CXCL10, CXCL9, CYB5R4, DCPH1, DEFB1,
DEGS1, DENND1B, DHRS2, DMTF1, DNAJA3, DNAJC6, DSE, EEF1A2, EFHD1, ELF4, ELOC, ENOPH1, ENPP2, EPS8, EVI2A, EXT1, FASTKD3, FGFR2, FKBP4, FST, FTH1, G0S2, GADD45A, GAPDH, GDPD3,
GNG11, GOLT1B, GPNMB, GPX3, HACD3, HHEX, HK2, HNMT, HSD11B2, HSD17B2, HSP90AA1, HSPA6, HTRA1, IFRD2, IGF2BP3, IGFBP1, INA, INHBE, IPO13, ITIH5, KLK5, KRT14, KRT23, KYNU, L1CAM,
LAMTOR3, LEPROT, LGALS4, LMBRD1, LSM5, LY96, LYPLA1, MAFB, MAGEA3, MAGEA6, MAOA, MEST, MET, MGLL, MICB, MINK1, MMD, MPC1, MRPL18, MRPL2, MT1E, MYO1B, NIT1, NPTX2, NVL,
OSBPL3, PAM16, PCK1, PEG10, PERP, PFDN4, PGF, PHLDA2, PIK3CA, PLA2G4A, PLAAT3, PLAAT4, PLEKHM1, PLIN2, PLK1, PLOD2, PLXNB2, POLR2K, PPBP, PPP2CB, PRKAR2B, PRKCI, PTER, PTK2B, RAB33A,
RAP2A, RBM34, RBM47, RCBTB2, RGCC, RGS16, RIDA, RND3, RNF128, RPS27L, RTN2, S100A8, SAMSN1, SAR1B, SC5D, SCML1, SDC4, SERINC1, SERPINA1, SGCE, SGK1, SLBP, SLC25A46, SLC25A6, SLC38A1,
SLC38A2, SLC39A14, SLC39A8, SLC3A1, SLC43A3, SLC4A2, SLCO4A1, SNAI2, SNAP23, SNRPG, SNX10, SNX13, SNX7, SOCS1, STC2, SULT1C2, SYNGR3, TAF9, TBC1D9, TENT4A, TES, TEX30, TFPI, TFRC, TGDS,
TGFA, TGFB1, TM9SF3, TMBIM1, TMED5, TMEM176A, TMEM176B, TMEM243, TMEM70, TMT1A, TRIB3, TUBB2A, TUBB2B, TXN, UBE2B, UCP2, UPP1, USP15, VEGFA, VNN1, WSB1, ZNF91

Down-regulated or lower (245):
MMP10, SVIL, NME4, COL5A2, GPM6A, ALDH1A3, ACTA2, TGM2, MEIS1, DEPTOR, SPON1, TNFAIP3, TLE4, SLC44A4, GPC4, NR4A2, BHLHE41, C1QTNF3, SYNE1, SORBS1, SFRP4, LONP2, GPD1L, PROM1, PBX1,
MSRB2, ST14, TCF4, ALDH3A1, PAMR1, TFF3, GNAS, LTF, NTS, CETN2, ABCA8, IGFBP6, MTMR11, MXRA7, FAM20B, KANK2, TCIM, SORL1, SIPA1L1, INHBA, MAP3K5, PARP1, HOOK2, EYA2, RARRES1,
REG3A, PACSIN3, MAMLD1, CHRDL1, SFTPD, DES, FLNA, ACLY, CLSTN1, AMACR, YLPM1, RGS4, MEOX2, SERPINF1, MOXD1, LRIG1, FXYD6, SMARCA1, MAP7, TMEM47, LIPG, MMP7, TUBB, LGR5, GPM6B,
MYO5C, IKBKE, CD59, TMPRSS11E, ATP9A, HERC6, PRUNE2, SCGB1A1, LMNB1, RAB11A, CAST, ZDHHC6, CDH19, RETREG3, MAP4K4, FBLN5, AKAP12, MICAL2, TSPYL4, PRAME, SOX11, TMX4, IFITM1, FMO2, ERG28,
SLC26A2, CNN1, BCHE, MSLN, PLEKHB1, ATP2A2, FADS2, TNNC1, SH3BGR, ATP8A1, KIF20A, PDZRN3, CELSR1, LTA4H, RPS6KA1, MAP3K4, EPHB2, OAS3, ATP2B4, COPS7A, AQP4, TBX3, ZBBX, ST6GALNAC2, DEFA6,
RBP1, VLDLR, AKAP7, FBN2, ISG20, NIPSNAP1, TRAF5, NOTCH2, HCLS1, LAMC2, SFRP1, DIXDC1, C3, LPXN, ACSL5, ABCA1, RPL10, ECI2, BIN1, MSX1, GYPC, EMX2, USP7, DACH1, PCSK1,
TPM2, FAM171A1, CXCL5, NUP85, FOXA1, ZW10, SLC16A4, LXN, CHEK2, UCHL1, PGC, LTBP2, SERPINB6, TPD52L1, ANXA6, PCDH9, GRIA2, LY6D, PIAS3, RCN1, SERPINE2, FABP4, TUBA1A, AGR2, AHNAK2,
DET1, SERPINB4, BABAM2, ACE2, CDH2, CACNB2, NDRG4, DEFA5, GSTA4, PLAT, DNMT3A, DLST, SRPX, TARBP1, CEACAM6, KAT6A, CYFIP1, ADGRE1, SERPINI1, B4GALT5, SELL, ENO2, APPL1, ESR1, CEACAM5,
CDC42EP4, ALDH1A1, TFF1, IRS2, WFS1, KRT6A, DNAJC7, AHI1, PTPRD, SLC47A1, PRR16, TCN1, C1S, MAP2K6, FGFBP1, ISLR, CXCL12, CRISP3, ERAP2, VCAN, LAMC1, CBR3, GALNT7, PDE4DIP, MED24,
LMO4, ABLIM1, ADAMTS1, SERPINB3, MAGED1, CEACAM1, CKAP4, SRC, CARMIL1, PRKCA, MALL, NPC2, SPOCK1, NCOA1, GSDME, LDOC1, CPA3, ANXA5, MGP, ADH1B

Gene list: GJA4
